Organism: Homo sapiens
Source: Enrichr library LINCS L1000 Chem Pert
Set type: genes differentially expressed after treatment with a drug or compound
Resource: https://clue.io/

Up-regulated or higher (13):
- ACTL7A (actin like 7A)
- AKR1C1 (aldo-keto reductase family 1 member C1)
- AKT1 (AKT serine/threonine kinase 1)
- AP1S1 (adaptor related protein complex 1 subunit sigma 1)
- BET1 (Bet1 golgi vesicular membrane trafficking protein)
- CASKIN2 (CASK interacting protein 2)
- CDKN2D (cyclin dependent kinase inhibitor 2D)
- GABRA4 (gamma-aminobutyric acid type A receptor subunit alpha4)
- HAVCR1 (hepatitis A virus cellular receptor 1)
- MEAK7 (MTOR associated protein MEAK7)
- SORBS3 (sorbin and SH3 domain containing 3)
- TDRD3 (tudor domain containing 3)
- TMEM144 (transmembrane protein 144)

Down-regulated or lower (14):
- ADAM22 (ADAM metallopeptidase domain 22)
- ADRB2 (adrenoceptor beta 2)
- ARSD (arylsulfatase D)
- CD40 (CD40 molecule)
- CDT1 (chromatin licensing and DNA replication factor 1)
- CEBPE (CCAAT enhancer binding protein epsilon)
- DCAKD (dephospho-CoA kinase domain containing)
- DLEC1 (DLEC1 cilia and flagella associated protein)
- DSG2 (desmoglein 2)
- LDAH (lipid droplet associated hydrolase)
- NUS1P3 (NUS1 pseudogene 3)
- RECK (reversion inducing cysteine rich protein with kazal motifs)
- SYNGR3 (synaptogyrin 3)
- TM4SF1 (transmembrane 4 L six family member 1)

Gene list: CPC019 VCAP 24H-BRD-K04695623-10.0
